Set: CPC010 VCAP 24H-BRD-K69231968-10.0
Species: Homo sapiens
Database: Enrichr library LINCS L1000 Chem Pert
Set type: genes differentially expressed after treatment with a drug or compound
Resource: https://clue.io/

Up-regulated or higher (27):
BAIAP3, CADM4, CCND1, DNAAF2, IDUA, MTCL1, NPEPL1, OR10J1, PDE4DIP, PKLR, REEP4, RPA1, SMC3, TANC2, TICAM1, ZNF783, ZNF787, ZNF79, ZNF84, ZNHIT2, ZNHIT3, ZNHIT6, ZRSR2, ZSCAN12, ZSCAN16,
ZYX, ZZEF1

Down-regulated or lower (9):
AADAC, CDC42, CTRB2, ETHE1, GATA3, GOLT1B, PGRMC1, SEC61A2, SNTB2
